Organism: Homo sapiens
Source: Enrichr library LINCS L1000 Chem Pert Consensus Sigs
Set type: genes differentially expressed after treatment with a drug or compound
Resource: https://maayanlab.cloud/sigcom-lincs/#/Download

Up-regulated or higher (237):
ABHD4 ACAT1 ACOT7 ACTA2 ACTN4 ADGRG2 ADGRG6 ADO AHNAK2 ALDOA ALOX15B ANK3 ARCN1 ARFGEF1 ARHGAP32 ARHGEF12 ARMCX1 ASCL1 ASS1 ATP2A3 ATP8B1 AURKB BACE2 BAMBI BCAM
BEX3 BPIFA1 BPTF BRD4 BST2 CAD CALCA CAMK2N1 CAV1 CCNG1 CDC25B CDCA4 CDCA8 CELSR2 CEMIP CHGB CITED2 CKAP5 CLDN1 CLTC CPE CPSF1 CRABP1 CSK CSRP1
CTSD CTSW DDHD2 DDX3X DKK1 DLG5 DMTF1 DNAJC12 DTX4 DYNC1H1 EEIG1 EGR2 EHD2 EIF5B ELF5 ENO2 ENPP1 ENPP2 ERMP1 ESPL1 ESR1 ESYT1 FASTKD3 FLNA FNBP1
FST FUS GBP2 GINS4 GNAI2 GNAS GOLGA8A GOLGA8H GPI GPNMB GYS1 HECTD3 HLA-DQA1 HLTF HNRNPUL1 HOXC6 HPGD HSD17B7 ICE1 IKZF1 IL13RA2 IL6R INSR IPO13 IRS1
IRX5 JAK1 KDM6A KDR KDSR KIF11 KIF23 KLF7 KLHL21 KMT2B KRT17 KRT7 LCP1 LGALS3BP LIG1 LPCAT1 LPIN1 LRRC41 LSM5 LSS LUC7L3 MAFG MAMLD1 MAOA MAP4K1
MAST2 MATN2 MAVS MEST METTL17 MFAP5 MFNG MLEC MLH1 MLXIP MRPL12 MRPS16 MSH6 MSL1 MTUS1 MYO1B MYOF NCAPH NCKAP1L NEFH NEFM NOP56 NPIPA1 NPY1R NRP1
NSD2 NUP210 NUP85 OBSL1 OLFML2A OLFML3 ORC6 OXA1L PDCD4 PFN2 PLCG2 PLCXD1 PLK1 PLS3 PLVAP PNMA8A PODXL PRDX1 PRKACB PRKCD PRKX PROM1 PRPF8 PSMD2 PSME4
PTGER4 PUDP PXDN RBP4 RERE RET RFTN1 RGS5 RNF24 RRBP1 SCD SERPINA3 SERTAD2 SHCBP1 SLC16A2 SLC1A5 SLC35E2B SLC39A14 SLC46A3 SLC6A14 SLC75A1 SLCO3A1 SMARCA1 SMC1A SNAI2
SNRNP70 SNX7 SORL1 SPATA20 SPECC1L SPINK2 SREBF1 SRM SST STAB1 STAC STEAP3 SUPT16H SYBU SYPL1 TAF15 TAF1D TBC1D2B TCTA TENT4A TENT5A TFF1 TG TKT TLN1
TMEM214 TOP2A TWIST1 TXNDC9 UBA1 UGT2B15 USP9X VAMP1 VPS35 WWC3 XPO1 ZNF146

Down-regulated or lower (247):
COMMD3, NT5E, MT1M, GPM6B, PPOX, SOX9, FCN1, AREG, BPI, MNDA, ALAS2, CKM, ZBTB18, JAK2, SCD5, ELANE, RUBCNL, DEFA4, S100A12, AMDHD2, CXCL8, TFPI, F13A1, BCHE, CHRDL1,
SORBS1, CTSK, RPS4Y1, NFATC3, F12, HMOX1, SDC4, DSP, CRISP3, ROBO1, HS3ST1, KAT2B, HLA-DMB, NCF2, IFNGR2, ZSCAN18, SH3BGRL, DERA, AQP3, KDM5D, IFI44L, COL21A1, CSRP2, IL1RN, FABP1,
P2RY14, CYP4F3, FGFR3, RAB4A, ALDH1A1, S100A9, LTF, ARPP19, CLC, TGFBI, PTPRD, GPR65, KRT6A, SLURP1, HMGCS2, MX1, S100A8, FOXF1, ENPP4, VIM, EIF1AY, NPL, TPSAB1, TXNIP, IRF7,
TLR4, LGALS2, ALDH2, TNNC2, SPRR1B, HBD, ITGAM, SPON1, RCAN1, CCR2, RCBTB2, LILRA2, DPEP1, ERAP1, MSRB2, SLC16A4, GTPBP8, PDE4B, CTSS, WFS1, EREG, HMGN3, E2F2, SLC15A2, TUBB2A,
UBAC1, CD302, S100P, FHL1, F2RL1, CASP4, MGAM, SCAND1, NTRK2, GREM1, APOBEC3A, FPR1, BCL2A1, TACSTD2, GPM6A, SINHCAF, SLC4A1, RRAD, LGALS3, TNNC1, NMU, CALML4, MYL1, CPA3, ARG1,
FOXG1, ACTA1, MYH2, SLC7A7, PON2, MANSC1, CD36, MCUR1, COLEC12, CSTA, CFD, NDUFB7, CORO1C, MAGEB2, PLBD1, NEBL, FTH1, GNG11, JCHAIN, MYOT, ANK2, PDLIM3, CYBB, RNASE6, GRIA2,
EMP3, MLF1, QKI, VCAM1, SERPINB1, CLEC4A, ATP2B1, PELI2, BPGM, AUTS2, CPPED1, KRT1, PRAME, QPCT, DACH1, NRGN, DSG1, HBB, CD86, CAMP, SERPINE2, CYCS, DYNLRB1, TIMP4, DENND5A,
C5AR1, SFN, CALML5, ZNF586, CFH, LYZ, SLC2A3, COX7A1, PLEKHA5, LXN, IL7, TPSB2, CCND2, SAT1, SCGB2A2, STK32B, TMEM158, TPPP3, CRIP1, PLIN2, MS4A6A, PRDX2, POU4F1, CLIC5, AGT,
TNFAIP6, CLEC7A, SERPINI1, LGR5, ZNF91, SLC4A4, LRRC17, ICAM1, PDLIM5, AHSP, EFNB2, WLS, CCR1, MYL2, TFF3, TPK1, ZFPM2, TLR1, OAT, CASP1, CALML3, CXCL14, FCGR3B, G0S2, MPP1,
RTN1, DKK3, CEACAM8, TSPAN8, NAMPT, ENC1, WIF1, ZNF423, DES, ADD3, OLFM4, FGR, EIF5A, MAFB, AKAP12, TNIK, FGL2, APOLD1, PTPRO, CENPU, CLEC5A, TTN

Gene list: SA-1456352
